Set: Buddleoflavonoloside
Species: Homo sapiens
Database: Enrichr library LINCS L1000 Chem Pert Consensus Sigs
Set type: genes differentially expressed after treatment with a drug or compound
Resource: https://maayanlab.cloud/sigcom-lincs/#/Download

Up-regulated or higher (246):
ABL1, ACAT1, ADAM9, ADCY9, ADGRA2, ADGRL2, ADH5, ADM, AGTPBP1, AIM2, AKR1B1, AKR1C1, AKR1C3, ALDH3A2, AMIGO2, ANAPC15, AP3M2, AQP3, ASF1A, BAG3, BAX, C4BPA, C7, CA2, CACNA2D2,
CACNA2D3, CADM1, CALB1, CCL5, CCNB1, CCNE2, CCR7, CD70, CDC20, CDC25A, CDC25B, CDC42EP3, CDCA4, CENPU, CES1, CHD1L, CHMP4A, CLEC11A, CNN1, COL4A5, COL7A1, COMMD8, CRLF1, CRYBG1, CST1,
CTPS1, CTSC, CTSZ, CYB5R2, CYTIP, DCPS, DENND3, DEPTOR, DHRS9, DLC1, DLST, DMD, DOCK10, DPP8, DPYD, DST, DTL, DYNC1H1, DZIP1, EFR3A, EHD3, EIF5, ELK3, ENPP2, EOGT,
EPN2, ERLIN2, EVI5, FECH, FERMT1, FEZ1, FNBP1, FOXF1, FXN, FZD10, GALNT14, GEM, GINS2, GLIPR1, GM2A, GNA14, GRB14, GRHPR, GRWD1, HGF, HLA-DMA, HLA-DPB1, HLA-DQB1, HOPX, HS2ST1,
HSD17B6, IMPA2, INHBA, IPO13, IRS2, ISOC1, ITGA4, ITM2C, ITPK1, KBTBD11, KIT, KRT15, KRT6A, LDB2, LIG1, LMNB1, LPAR6, LRP4, MAGEA1, MAGEA12, MAGEA3, MAGEA6, MANF, MAPK9, MAST4,
MCM3, MCM4, MCM5, MCM6, MDFIC, METAP1, MIPEP, MKI67, MKNK1, MMP12, MPDZ, MPZL2, MRPS2, MSH2, MSLN, MTDH, MUC4, MUC5B, MYH11, NACC2, NAE1, NCAPD3, NDRG1, NID1, NLRP2,
NR2F1, NR2F6, NRGN, NT5DC2, NUDT9, NUSAP1, OPN3, PAEP, PASK, PCLAF, PCNA, PCP4, PCTP, PFKP, PIK3CD, PKP1, PLCB1, PLCXD1, PLN, PLPP1, PPARD, PRDX6, PRF1, PRKACB, PRKCA,
PSMD11, PTGIS, PURA, PYGB, RABGGTA, RAD23B, RBPJ, RFC5, RGS2, RPS6KA1, RRBP1, RRM2, RRS1, S100A10, SALL1, SAP30, SATB2, SCEL, SERPINB2, SERPINB5, SFTPA2, SLC14A1, SLC19A2, SLC47A1, SLC75A1,
SLCO2A1, SLCO3A1, SMAD6, SMAD7, SMAGP, SMC1A, SMYD2, SNRNP25, SORL1, SPATA7, SPOCK1, SPRR3, SSX1, STMN1, STON1, STUB1, SULF1, TAF15, TAF1D, TASP1, TCF21, TCIM, TFF3, TGFA, THSD7A,
TK1, TLE4, TLR4, TMEM100, TMEM131, TMX4, TOP2A, TRH, TXNDC9, TYMS, UBE2A, UGT2B17, UXS1, VPS28, VRK1, VRK2, WDR7, WNT5A, YTHDC2, ZNF185, ZNF589

Down-regulated or lower (237):
PEG3, FJX1, SCAND1, FXR1, ASNS, KIF5B, CLDN7, BEX3, IFI27, TNXB, RARRES1, NAB1, TSPAN13, SRP9, HLA-DQA1, SCUBE2, CLDN3, FABP7, ZNF91, GAS1, CCNL1, TUBB2B, UCP2, SLC3A2, IFRD1,
DEFA4, TPCN1, PON3, HERPUD1, PTP4A2, CHI3L1, CYP4B1, MAP7, ISG15, MT1F, TFPI2, DDIT4, DCN, MT1G, INSM1, ADIRF, OGN, MSMO1, CDK4, TRIM8, YPEL1, HSD17B11, RNF167, LHFPL6, CCL8,
THBS4, DDAH2, IFIT1, DUSP1, PRPF40A, ITGA6, ATF3, ALDH2, SCD, NGRN, SSR3, RUBCNL, TMSB15A, MX1, APOD, ARF4, FRZB, LPL, MLF1, CRK, PTMS, KIAA0319L, ERC1, DHX40, ZNF394,
CLU, BEX1, SELENOP, VSIG4, DMBT1, METRN, CHI3L2, TNNI2, MT1M, GPM6B, MAGED2, UFM1, FCGBP, NNAT, EHF, SPINK2, EGFL6, COCH, IRF7, SFRP4, NUPR1, POLR2J2, THOC2, ISCU, NEU1,
LTB, OLFML2B, DSE, CLEC3B, ZIC1, NRN1, RUNX1, TNFAIP2, MT1X, NR4A2, ZKSCAN1, SPARCL1, IRX5, RBP1, PDZD8, SEMA3C, NTRK2, LSP1, PIP, RGCC, NFIB, FOSB, CFB, TCEAL9, ZBTB38,
COL11A1, CD59, PUM1, RAB11FIP1, RRAGD, ELOVL5, STC2, TAX1BP3, RNASE6, SELL, GPX1, PPP1R15A, TBC1D9, PLA2G2A, MAMLD1, RND3, CNN3, CSRP1, GUK1, TAF10, PCDH9, TUBB2A, CAPG, EIF3L, RSL1D1,
SGCE, CLGN, KLF5, PPIC, NFATC3, RPA3, MRPS16, SRPX, YME1L1, MBP, TIPARP, PILRB, USP18, GPX3, PEG10, SCGB1A1, STAG2, TGFBR2, PFKL, FIS1, FADS2, SOX9, G0S2, SCNN1A, TOM1L1,
FOXC1, CHAC1, LCN2, SOD2, FKBP1B, ATF4, TUBB6, LXN, RNF5, CRABP2, BBX, ARHGAP29, IFITM2, VTCN1, CXCL8, EIF3D, ZFPM2, ATP6V1D, KRT19, SQSTM1, PDGFRL, CRISP3, BUD31, ADD3, MYO5C,
ACBD3, EIF3M, CYP51A1, TNFAIP6, IFI6, ASPN, HMOX1, NDUFB5, ENPP1, IFI44L, LRRC15, UROD, FST, RWDD1, DUSP4, OXA1L, COMP, OLFM4, SERPINA3, VAT1, MT1E, FAM107A, CCN5, C3, LST1,
ANXA3, CTSG, PRKAR2B, TGFBI, DNAJB9, CTSK, LTF, ZNF148, TOMM20, EIF4A2, DDIT3, ABLIM1
